LPHN2 knockdown 96h A549
Homo sapiens, Enrichr library L1000 Kinase and GPCR Perturbations

Set type: genes differentially expressed after knockdown, knockout, mutation or overexpression of the named gene
Resource: https://clue.io/

Up-regulated or higher (300):
ABCC6, ACKR5, ACTR5, ADCY10, ADCY9, ADGRL4, AFAP1, AGRP, AKAP5, AKAP6, AKIRIN2-AS1, ALK, ALOX15, ANKRD36BP2, ANO2, ARMC9, ASMTL-AS1, ATP10A, BCL2, BFAR, BNIP1, BPESC1, BTG4, BTN2A1, C22orf46P,
CA5A, CABP5, CACNG3, CARF, CBLN1, CCDC181, CCNE2, CCPG1, CD300A, CD70, CDH8, CDIP1, CEACAM4, CERK, CHD9, CHRNB3, CHRNB4, CLCA3P, CNTN5, COA7, COQ8A, CRLF2, CRYBA1, CSF3R, CSH1,
CSH2, CSNK1D, CTAGE11P, CYLC1, CYP4F11, CYRIB, CYSLTR1, DBF4B, DBH, DBT, DCAF13, DCC, DHX34, DKFZP434C153, DOC2A, DRICH1, EML1, EPHA5, ESM1, ETAA1, ETFDH, F2RL2, FAABTP, FABP2, FAM106A,
FAM186A, FAM20B, FBXO22, FBXO42, FCGR1A, FER, FOXD3, FOXE3, FOXF1, FRS2, FRYL, GABRB1, GADD45A, GADD45GIP1, GCM2, GNB1L, GNL3LP1, GON4L, GPER1, GPR135, GPR45, GRIN2D, GRIP1, GRK4, GUCY1A2,
HDAC11, HEATR6, HIF3A, HIPK2, HS6ST1, HYI, IFNA5, IFNGR2, IGHMBP2, IKZF4, INPP5E, IQSEC3, IREB2, ISL1, ITGB1, ITIH3, IZUMO4, JCAD, KAZN, KCNA2, KCNK13, KCNK15, KCTD15, KIF25-AS1, KIR2DL2,
KIR2DL4, KLHL4, KLRG1, KPNA5, KRT24, KRT84, LCT, LINC00588, LINC01587, LMOD1, LOC100287483, LOC100294145, LOC145678, LOC339290, LOC441204, MAPRE2, MAU2, MBTD1, MED22, MED31, MGC4859, MIEF1, MLNR, MMP27, MOK,
MTAP, MTHFD2L, MTMR3, MTOR, MUC6, MUSK, MYB, NABP1, NACAD, NCAM1, NCLN, NDST1, NEU2, NPEPL1, NPHP1, NR1H4, NR2E1, NT5C2, NTRK1, NUDT7, OBSL1, OPN1SW, OR2B2, OR2F2, OR7E47P,
OR7E87P, PCDHA2, PCDHA5, PCDHB17P, PDE6B, PDE6H, PLCB3, PLEKHM1, PLPPR4, PMAIP1, POU1F1, PPP2R3A, PRO2012, PSG1, PSG11, PTTG2, RAB33A, RABEP1, RAD50, RARA, RARS2, RBM22, RBMXL2, RFPL3S, RFX3,
RIMS2, RIPOR1, RNF17, RPGRIP1, RPL27, RPL37, RPL7, RPL8, RPL9, RPS3A, RPS6KA2, RTL8C, SAMSN1, SEC14L5, SEC24B, SEC31B, SEMA3F, SFXN3, SH3GLB1, SIRPB1, SIX5, SLC12A4, SLC22A11, SLC2A1, SLC37A1,
SLC4A7, SLC66A3, SMAD5-AS1, SNTG2, SOX18, SOX2, SP2, SPATA31F2P, SPICE1, SRPK3, SRY, STARD8, SYT17, TAFAZZIN, TARS2, TAS2R16, TAS2R8, TAS2R9, TAT, TBC1D22B, TBR1, TBX6, TEC, TEX12, TH,
THNSL1, THPO, TLL1, TMEM151B, TMEM238L, TMEM8B, TNP2, TOB2, TRAF2, TRANK1, TRMT44, TSPAN2, TSR3, TTLL1, TTTY2, UBQLN3, UBTD1, UEVLD, ULBP1, USP53, VASH1, VIP, VPS33A, WAS, WDTC1,
WIPI1, ZBTB18, ZBTB33, ZC3H7B, ZFHX2, ZFR2, ZHX3, ZNF205-AS1, ZNF214, ZNF287, ZNF355P, ZNF493, ZNF549, ZNF668, ZNF674, ZNF695, ZNF696, ZNF749, ZNF770, ZNF778, ZNF780B, ZNF787, ZNF80, ZNF821, ZPR1P1

Down-regulated or lower (300):
JPH2, PTPN6, AKR1A1, BRD4, GRTP1, PRSS22, CBR1, TTC33, CFAP20, MLEC, RAD54B, SCAPER, INTS7, ARHGAP11A, PSD4, KIF1C, ATAD3A, LTBP2, RRN3P1, AOPEP, RAD51D, CD24, POLM, PRR16, NDUFB11,
MNAT1, MFN1, EBP, CTSV, GCN1, MTHFR, RAD54L2, ZC3H7A, CCAR2, RRM1, EXO1, CT55, CDHR2, ANXA4, NAALADL1, WIPF1, ARFIP2, MEN1, PKN1, FBXO21, HAUS5, CACNA1B, SFSWAP, AOC4P, TRIM33,
SPHK2, ARF3, INTS6, UXT, DCTN2, BRAP, EEF1AKMT2, ADAMTS20, CRY2, CD28, PHB2, TRAPPC12, MCRS1, TRIM66, POU6F1, FAF1, ACADS, ANKRD12, ALKBH4, EXOG, ZDHHC6, FAM162A, KLF4, CMC2, SEPTIN10,
MAPKAPK2, AAAS, MAPK13, SS18L2, TGOLN2, ADPRM, FBRS, ARMC6, SIRAL2, TRIM9, RNF141, FHL3, UQCRC1, MIA2, CCDC106, LMO7, GLI1, CDKN2B, HS3ST3B1, TUBG2, CLCNKB, SKIC8, CCSER2, TMEM80, G6PD,
NALF2, PCCB, DCAF11, METTL1, PPP2R5D, TOR1AIP1, NDUFA9, COX6B1, SGK2, PPOX, CLCN5, KDM1A, HRH1, NUP160, FCHSD2, PICALM, ZNF174, SNED1, RIN1, LNPEP, HJURP, LIN37, TMEM109, AKR1C4, ZDHHC18,
SUB1, SCN1B, ETV4, HERC3, ORMDL2, RPL22, COA1, OPN3, RAB7A, POLQ, C6orf47, NUP155, FTSJ1, CNOT1, SRRT, DNMT1, FANCC, EIF2B1, TTLL3, PIGC, API5, XRCC1, GABRR1, OGFOD2, OXA1L,
CPVL, UBE2M, SFT2D2, ATOSB, E2F1, TUT7, ZFP37, TOE1, FOXM1, APPL2, MARS1, PIDD1, RBM34, TACC1, GPATCH8, SF3B3, CBLB, MCTS1, PGK1, SLC30A5, TECR, OGDH, KDM4A, LYSET, RAF1,
GALK2, FZR1, SMYD5, ATP6V0A4, MLL4, PMM2, CCNB1, CYP24A1, TMEM9B, CNOT8, CNPY2, RRP7A, HFE, SMIM8, POGK, TKT, C14orf93, AFG3L2, AKAP8, DCBLD2, ALDH9A1, RRM2, INPP5B, GPI, ADM2,
KARS1, CHAF1A, NCAPH, GMPS, TLR6, BACH2, CCNT1, PDPR, PTPRJ, WDR59, TOLLIP, RASSF7, LOC254896, TLCD3A, KAZALD1, IPO7, THOC1, BLOC1S1, MIS18A, LMF1, DOP1A, GCNT3, RECQL4, BICRAL, ALG6,
DCAF15, B4GALT2, IL20RA, HNRNPUL2, NPAT, KDM5C, FLNB, SH2B1, PFN1, GLG1, PTGER3, CSTF2, EIF2B3, PARP11, ZNF35, GTF3C2, PCSK1, RMND5A, ASAP3, ATXN7L1, THADA, TNPO1, ADRA1A, RRAGC, BUB1,
GINS3, CDKN1C, WASHC3, SLC35F5, POLDIP3, MAP3K10, TEX261, UNG, GDF15, NDUFA3, PCBP2, COX4I1, SP140, NAGLU, RFC5, TSR2, ZGPAT, COLEC11, RFC4, LRRFIP2, SPR, SCEL, WNT16, WDHD1, PUF60,
MSL1, CALM1, LRRC20, DDIT3, LHX5, ARNT, PSME4, GOLGA2P5, MTSS2, YLPM1, AP3M2, DOCK1, SRBD1, EXTL3, PDE1A, BTBD8, IPO8, PASK, ZNF7, DCK, PAQR5, SMAD9, MIA, STX3, NR0B1
